Organism: Homo sapiens
Source: Enrichr library LINCS L1000 Chem Pert
Set type: genes differentially expressed after treatment with a drug or compound
Resource: https://clue.io/

Up-regulated or higher (60):
- ABI2 (abl interactor 2)
- ARHGAP33 (Rho GTPase activating protein 33)
- ARHGEF10 (Rho guanine nucleotide exchange factor 10)
- ATP2A3 (ATPase sarcoplasmic/endoplasmic reticulum Ca2+ transporting 3)
- ATP6V0C (ATPase H+ transporting V0 subunit c)
- ATXN1 (ataxin 1)
- BAZ2A (bromodomain adjacent to zinc finger domain 2A)
- BTN3A2 (butyrophilin subfamily 3 member A2)
- C2CD2L (C2CD2 like)
- C6orf15 (chromosome 6 open reading frame 15)
- CD207 (CD207 molecule)
- CDK16 (cyclin dependent kinase 16)
- CHD4 (chromodomain helicase DNA binding protein 4)
- CHPF2 (chondroitin polymerizing factor 2)
- CIRBP (cold inducible RNA binding protein)
- CLOCK (clock circadian regulator)
- DOCK9 (dedicator of cytokinesis 9)
- DPT (dermatopontin)
- DTNA (dystrobrevin alpha)
- EIF4E (eukaryotic translation initiation factor 4E)
- ELP3 (elongator acetyltransferase complex subunit 3)
- EPB41L1 (erythrocyte membrane protein band 4.1 like 1)
- GGCX (gamma-glutamyl carboxylase)
- HAVCR1 (hepatitis A virus cellular receptor 1)
- HTR3A (5-hydroxytryptamine receptor 3A)
- ITGA5 (integrin subunit alpha 5)
- ITIH3 (inter-alpha-trypsin inhibitor heavy chain 3)
- ITPKC (inositol-trisphosphate 3-kinase C)
- KLF3-AS1 (KLF3 antisense RNA 1)
- LHX1 (LIM homeobox 1)
- MAP1LC3C (microtubule associated protein 1 light chain 3 gamma)
- MBNL1 (muscleblind like splicing regulator 1)
- MLNR (motilin receptor)
- MPP3 (MAGUK p55 scaffold protein 3)
- MTF2 (metal response element binding transcription factor 2)
- MYCBP (MYC binding protein)
- MYLK (myosin light chain kinase)
- NCKAP1 (NCK associated protein 1)
- NPHS1 (NPHS1 adhesion molecule, nephrin)
- NR4A1 (nuclear receptor subfamily 4 group A member 1)
- NRG1 (neuregulin 1)
- NRXN2 (neurexin 2)
- PAH (phenylalanine hydroxylase)
- PIGH (phosphatidylinositol glycan anchor biosynthesis class H)
- PPP6R1 (protein phosphatase 6 regulatory subunit 1)
- RBM6 (RNA binding motif protein 6)
- SMARCC1 (SWI/SNF related BAF chromatin remodeling complex subunit C1)
- TCF20 (transcription factor 20)
- TGM2 (transglutaminase 2)
- UTP25 (UTP25 small subunit processome component)
- ZNF473 (zinc finger protein 473)
- ZNF783 (zinc finger protein 783)
- ZNF93 (zinc finger protein 93)
- ZNHIT2 (zinc finger HIT-type containing 2)
- ZNHIT6 (zinc finger HIT-type containing 6)
- ZP2 (zona pellucida glycoprotein 2)
- ZPBP (zona pellucida binding protein)
- ZRSR2 (zinc finger CCCH-type, RNA binding motif and serine/arginine rich 2)
- ZSCAN12 (zinc finger and SCAN domain containing 12)
- ZYX (zyxin)

Down-regulated or lower (160):
MRPS2, H2AC11, ZDHHC6, ARHGEF7, CEP135, PSMD2, CDK1, ANKRD12, BMP7, CLN3, ZNF355P, PLS1, PIK3C2B, ATOSB, EPB41L1, FGFR2, KDM4C, TBP, CYB5B, ELAVL4, HECW1, GFAP, NOL3, ABI3BP, ASGR1,
CXCR3, NALF2, DNASE2, FASTKD2, TP53, APBB2, ATP5ME, B3GNT3, SHTN1, DHRS2, NAXD, ZNF862, CASKIN2, TMEM231, EHMT1, APOC4, POP4, SPAG1, C6orf62, BMAL1, CD33, DNAH3, ERGIC3, ESR2, GNG5,
ZNF821, KCND3, CBLL1, BNC2, KDR, HFE, DST, NOC2L, APOE, CLUL1, C14orf93, ZSCAN2, ASCL1, HLA-DOA, LOC644450, CADM1, PMM2, ASGR2, GRB14, KAZN, RAI14, DOCK2, BHLHE40, DSG2, CLDN18,
JADE2, USP14, ANXA11, EXT2, CRYGA, ZSCAN5A, CLDN14, CCL18, ELK1, ERAP2, EIF1AX, KIF17, ADRB2, CYLD, LEPR, CERS4, CNOT4, RAB27A, TUBB6, ACSL3, CRYGB, RASGRP2, ATP2A2, DDIT4, BUB1,
ALDH7A1, GRN, RASGRF1, FAM163A, EMX1, EIF1, CALM1, DRD1, IL17RC, LIMS1, LINC00588, CD47, SLC35F6, PIGB, ABI2, CRB1, ACRV1, EMC9, CTAGE11P, FAM184A, ARTN, METTL4, HADHA, LDLR, ABHD2,
CHRNG, DYRK1B, CD81, COL8A1, CEP83, CYB561D2, CCL5, CACYBP, LAIR1, TXNDC9, FN1, CLTB, ATP6V1E1, GBE1, ZSCAN18, CDK19, MISP, ATP7A, EP300, IQGAP1, PLSCR1, CREBBP, CRYGC, DPF2, LOC100170939,
CATSPERZ, BDH2, ATXN10, TMEM267, RRN3, DDR2, QTMAN, RPAP1, FGF5, PIN1

Gene list: CPC018 PHH 24H-imd 0354-10.0
